Organism: Homo sapiens
Source: Enrichr library Drug Perturbations from GEO 2014
Set type: genes differentially expressed after treatment with a drug or compound
Resource: http://www.ncbi.nlm.nih.gov/geo/

Up-regulated or higher (256):
SPRY2, MGAT5, RUNX2, TAPT1, RORB, CFLAR, ZNF318, MAD1L1, SEL1L3, GABPB1-IT1, TXNIP, TTC9, GLO1, BCL2L11, LOC100505712, NDC80, FLI1, HIPK2, LDLRAD4, NCK2, CLEC2B, GPR171, GSTA4, CCND3, GABPB1-AS1,
GABRB2, SLC14A1, TUT4, DOCK9, GALNT2, ANKRD30BL, STAG3, OGFRL1, APOD, ST18, RBPJ, CDK5R1, PRDM1, UGT2B17, ABHD17B, VCAN, CTLA4, LDLRAP1, LCLAT1, C5AR1, H1-10, AKAP12, STUM, RNF144B, RCN2,
THEMIS2, MROH2B, LAX1, IFNGR2, LOC100131096, GABARAPL3, TNFSF8, SPAG4, NIBAN1, IKZF2, SHISA3, ZBTB16, EHD3, ERGIC1, AKAP13, TGFB1, FAM174B, MALAT1, PRCD, TFEB, HIP1, SLC1A3, ANKRD53, RNF19A, ADD3,
SESN3, LCN10, PKD1L3, SERPINA3F, TCL6, NFIL3, CD53, RNF141, PVRIG, SPAG1, SNHG7, KLF3, ETS1, GALNT14, FLT3, BAIAP3, CHPT1, ZFP36L2, PIK3IP1, BTG1, ITPKB, FKBP5, MIA3, DNMBP, FBXO10,
CELF2, TREML4, CD163, NBEAL2, FGL2, CNR1, PELI1, ZCCHC10, ITK, WASF2, RHEX, CD72, SRGN, KIF13B, HS3ST3B1, GAB1, LOC100507153, CEBPD, PDE4A, CYRIA, PDPK1, CRYBG1, MATN1-AS1, CCNJ, ISG20,
MARCHF1, SYNJ2, SESN1, PARVB, PARP4, SCML4, JADE3, RASSF4, CDHR1, GM4944, RGS1, CENPM, SPON2, FBXO15, PTPN1, TSC22D3, CREB3L2, NHLRC3, IQGAP2, HACD1, SYCP3, SNX9, EEIG1, SYTL3, QSOX2,
CHST2, CCDC6, CD7, GNA12, FKBP11, STARD5, SH3TC1, SEMA4D, GATAD2B, ZFP212, TRIO, ELL2, GABPB2, BMPR2, RCSD1, B3GNT5, AGPAT5, RNASET2, AHDC1, IL7R, KCTD12, KLF2, IQSEC1, INPP5A, SMAP2,
EIF2AK4, SLC41A2, INPP5D, OSBPL3, ST3GAL1, COL9A2, FXYD7, SERPINB9P1, UGT2B15, GABPB1, MUC20, SNTB2, ZNF236, LOC100505650, FOXO3B, KIAA0513, CENPE, PTK2B, PIK3C2B, KLF7, TARS3, MYBL1, UBASH3B, RNASE4, FLJ42627,
SFMBT1, PBX4, KLF9, CEP68, IL13RA1, UBE2DNL1, SULF2, YBX3, IL18R1, POLR1E, IL1R2, LOC100287598, GPT2, FAM53B, CD6, LOC401068, SLCO4A1, LOC284801, SLC27A2, LOC286272, LHFPL6, KNL1, MYNN, TGFBR3, RNASE6,
USP8, CREG1, ZNF831, DUSP1, CLINT1, CAPN14, CARMIL1, KLHL29, SMCHD1, RASA3, TLE1, CLNS1A, TOX2, GABARAPL1, LSR, CD93, LOC100144604, AFF4, SGSM1, SNX5, LRRC34, KLRD1, CEMIP2, RIC1, AGO2,
LOC100128751, RGP1, ZNF697, SOCS1, MMP19, GPR151

Gene list: dexamethasone homo sapiens gpl570 gse33135 chdir
Study: GSE33135
